# LJP006 HME1 24H-A443654-0.37

Organism: Homo sapiens
Source: Enrichr library LINCS L1000 Chem Pert
Set type: genes differentially expressed after treatment with a drug or compound
Resource: https://clue.io/

Up-regulated or higher (94):
- SLC35F2 (solute carrier family 35 member F2)
- GC (GC vitamin D binding protein)
- H1-2 (H1.2 linker histone, cluster member)
- GPM6A (glycoprotein M6A)
- KLF10 (KLF transcription factor 10)
- ADAM28 (ADAM metallopeptidase domain 28)
- PTPRD (protein tyrosine phosphatase receptor type D)
- PTGER4 (prostaglandin E receptor 4)
- SPRR1A (small proline rich protein 1A)
- NGRN (neugrin, neurite outgrowth associated)
- RAP1GAP2 (RAP1 GTPase activating protein 2)
- SERPINB2 (serpin family B member 2)
- STMN2 (stathmin 2)
- TMOD1 (tropomodulin 1)
- TSPAN7 (tetraspanin 7)
- SLC30A1 (solute carrier family 30 member 1)
- TICAM1 (TIR domain containing adaptor molecule 1)
- VNN1 (vanin 1)
- SEL1L3 (SEL1L family member 3)
- PBX3 (PBX homeobox 3)
- SPRR3 (small proline rich protein 3)
- RPL31 (ribosomal protein L31)
- CRABP1 (cellular retinoic acid binding protein 1)
- ZBTB18 (zinc finger and BTB domain containing 18)
- SLC20A1 (solute carrier family 20 member 1)
- MICB (MHC class I polypeptide-related sequence B)
- LYN (LYN proto-oncogene, Src family tyrosine kinase)
- TRAK1 (trafficking kinesin protein 1)
- GADD45B (growth arrest and DNA damage inducible beta)
- SEC14L1 (SEC14 like lipid binding 1)
- CHERP (calcium homeostasis endoplasmic reticulum protein)
- RAB11FIP1 (RAB11 family interacting protein 1)
- GCH1 (GTP cyclohydrolase 1)
- EPHB2 (EPH receptor B2)
- MAFB (MAF bZIP transcription factor B)
- SLC12A8 (solute carrier family 12 member 8)
- GUCY1B1 (guanylate cyclase 1 soluble subunit beta 1)
- SLC1A3 (solute carrier family 1 member 3)
- RNMT (RNA guanine-7 methyltransferase)
- CYP2E1 (cytochrome P450 family 2 subfamily E member 1)
- SYBU (syntabulin)
- TPO (thyroid peroxidase)
- KRT13 (keratin 13)
- MCTP1 (multiple C2 and transmembrane domain containing 1)
- MXRA5 (matrix remodeling associated 5)
- HSPA6 (heat shock protein family A (Hsp70) member 6)
- SERPINB3 (serpin family B member 3)
- HBEGF (heparin binding EGF like growth factor)
- STAT3 (signal transducer and activator of transcription 3)
- NTRK2 (neurotrophic receptor tyrosine kinase 2)
- SAT1 (spermidine/spermine N1-acetyltransferase 1)
- ZNF91 (zinc finger protein 91)
- GCLC (glutamate-cysteine ligase catalytic subunit)
- NKTR (natural killer cell triggering receptor)
- CELF2 (CUGBP Elav-like family member 2)
- WT1 (WT1 transcription factor)
- E2F2 (E2F transcription factor 2)
- NR4A2 (nuclear receptor subfamily 4 group A member 2)
- ZNF331 (zinc finger protein 331)
- RGS4 (regulator of G protein signaling 4)
- LIPG (lipase G, endothelial type)
- XIST (X inactive specific transcript)
- SLC1A4 (solute carrier family 1 member 4)
- IFIH1 (interferon induced with helicase C domain 1)
- DACT1 (dishevelled binding antagonist of beta catenin 1)
- ENO2 (enolase 2)
- ASRGL1 (asparaginase and isoaspartyl peptidase 1)
- JAM2 (junctional adhesion molecule 2)
- CDC25A (cell division cycle 25A)
- NOD2 (nucleotide binding oligomerization domain containing 2)
- ZNF264 (zinc finger protein 264)
- TPST2 (tyrosylprotein sulfotransferase 2)
- ACKR3 (atypical chemokine receptor 3)
- PTCH1 (patched 1)
- OLFML2A (olfactomedin like 2A)
- SCG5 (secretogranin V)
- SST (somatostatin)
- SFRP4 (secreted frizzled related protein 4)
- IFI27 (interferon alpha inducible protein 27)
- GPR183 (G protein-coupled receptor 183)
- SOD2 (superoxide dismutase 2)
- YWHAZ (tyrosine 3-monooxygenase/tryptophan 5-monooxygenase activation protein zeta)
- SLC27A2 (solute carrier family 27 member 2)
- ADH1C (alcohol dehydrogenase 1C (class I), gamma polypeptide)
- IGFBP7 (insulin like growth factor binding protein 7)
- CSNK1D (casein kinase 1 delta)
- CX3CR1 (C-X3-C motif chemokine receptor 1)
- FEZ1 (fasciculation and elongation protein zeta 1)
- DUSP10 (dual specificity phosphatase 10)
- FOSB (FosB proto-oncogene, AP-1 transcription factor subunit)
- PCBP2 (poly(rC) binding protein 2)
- TG (thyroglobulin)
- CCN3 (cellular communication network factor 3)
- AVIL (advillin)

Down-regulated or lower (94):
ABCC4 ACSL1 AKR1C3 ALOX5 ALOX5AP ANXA3 ANXA7 AQP3 ARPC1B ASPH AUTS2 AZGP1 B3GNT1 BLMH BNIP3 BNIP3L CA2 CCNA2 CCT7 CD52 CD59 CDH3 CIRBP COL1A2 COL3A1
COL6A2 COL6A3 COPB2 COTL1 DAPK1 DBI DCN DCTD DDIT4 DLK1 DPYSL2 ELF5 ENPP2 ETS2 FDFT1 FLRT3 GALE GNG10 GTF2A2 HMGCS1 HPGD IDI1 IGFBP6 IL1R2 KRT14
KRT5 LBR LOXL2 LTF MET MYCBP MYOF NEBL NIBAN1 NIT2 NQO2 NR2F6 NUP37 ODC1 P3H2 PLK1 PLPP2 PON2 PPA2 PSMA7 PSMB8 PTPN13 PXDN RAC2 RPS11
S100P SCD SDHC SERPINB5 SFRP1 SKIC8 SLC16A4 SLC7A5 SPARC STAMBP STUB1 SYNM TGFBR2 TIMM17B TPM2 TPM4 TRIM29 TUBA4A WNT5A
